Gene set: CPC015 HT29 6H-doxorubicin hydrochloride-10.0
Species: Homo sapiens
Database: Enrichr library LINCS L1000 Chem Pert
Set type: genes differentially expressed after treatment with a drug or compound
Resource: https://clue.io/

Up-regulated or higher (103):
IL22RA1, PRCP, LOC220594, ATP5PF, CCDC7, ALDH4A1, ABI2, LHCGR, NOX5, ANXA11, DPT, PRPF18, APOE, ZNF132, DCLK1, LDB1, KCNJ12, NPY, NOX4, DNASE1L2, ENPP1, TCF12, MTF2, HLA-DRA, IL16,
KLHL26, ATP2A3, ATP2B2, CCDC59, NCOA3, HLTF, ALOXE3, RFC5, MFNG, ATOSB, PTMA, GJB3, NR0B2, CRLF1, CDKL3, MEIS3P1, PTPN22, INPP5B, FRMD8, CD40, BIN3, JUN, CDC14A, CD93, TMEM156,
HUNK, ACOX1, CAPRIN1, MAPRE3, KCND3, FOSL1, AP2B1, WDR83OS, NCR3, PRKCI, BTD, NBR1, KNOP1, CILP, C11orf71, KIR2DS1, MELK, FLT1, CD4, HNRNPA3, DTNB, PMM2, YIPF1, UBAP2L, AAK1,
MTMR7, AIRIM, SPICE1, C2CD3, MAP2K2, ZNF821, PARD3, DKFZP434A062, PATJ, SHTN1, APMAP, CDC16, TM9SF3, CEP68, DCAF11, CNOT8, HOXA5, ATXN2L, HUS1, HLF, ITGB4, ECPAS, NR4A1, CCDC91, CALU,
CDC14B, PHC1, IFT81

Down-regulated or lower (101):
- ADK (adenosine kinase)
- AKR7A3 (aldo-keto reductase family 7 member A3)
- ALX3 (ALX homeobox 3)
- AMDHD2 (amidohydrolase domain containing 2)
- ANPEP (alanyl aminopeptidase, membrane)
- AP3S2 (adaptor related protein complex 3 subunit sigma 2)
- ARID3B (AT-rich interaction domain 3B)
- ARPC2 (actin related protein 2/3 complex subunit 2)
- ASMT (acetylserotonin O-methyltransferase)
- ATP6V0E1 (ATPase H+ transporting V0 subunit e1)
- ATXN7L1 (ataxin 7 like 1)
- BAHCC1 (BAH domain and coiled-coil containing 1)
- BCR (BCR activator of RhoGEF and GTPase)
- BFAR (bifunctional apoptosis regulator)
- BRF2 (BRF2 general transcription factor IIIB subunit)
- C2 (complement C2)
- CACNA1I (calcium voltage-gated channel subunit alpha1 I)
- CALM1 (calmodulin 1)
- CARMIL1 (capping protein regulator and myosin 1 linker 1)
- CASKIN2 (CASK interacting protein 2)
- CCDC15 (coiled-coil domain containing 15)
- CCL19 (C-C motif chemokine ligand 19)
- CCL5 (C-C motif chemokine ligand 5)
- CCNH (cyclin H)
- CD6 (CD6 molecule)
- CHN2 (chimerin 2)
- CHRNG (cholinergic receptor nicotinic gamma subunit)
- CIB2 (calcium and integrin binding family member 2)
- CLDN7 (claudin 7)
- CLXN (calaxin)
- COL19A1 (collagen type XIX alpha 1 chain)
- COL9A2 (collagen type IX alpha 2 chain)
- CPSF1 (cleavage and polyadenylation specific factor 1)
- CROCC (ciliary rootlet coiled-coil, rootletin)
- CROCCP3 (CROCC pseudogene 3)
- CTTN (cortactin)
- CUL9 (cullin 9)
- CYFIP2 (cytoplasmic FMR1 interacting protein 2)
- CYLD (CYLD lysine 63 deubiquitinase)
- DACH1 (dachshund family transcription factor 1)
- DAXX (death domain associated protein)
- DCAF8 (DDB1 and CUL4 associated factor 8)
- DEPDC1 (DEP domain containing 1)
- DFFA (DNA fragmentation factor subunit alpha)
- DHRS2 (dehydrogenase/reductase 2)
- DKC1 (dyskerin pseudouridine synthase 1)
- DNAH6 (dynein axonemal heavy chain 6)
- DNAJC22 (DnaJ heat shock protein family (Hsp40) member C22)
- DNM1 (dynamin 1)
- DOCK5 (dedicator of cytokinesis 5)
- DPF2 (double PHD fingers 2)
- DRAM1 (DNA damage regulated autophagy modulator 1)
- DTNA (dystrobrevin alpha)
- EGFR (epidermal growth factor receptor)
- EHMT1 (euchromatic histone lysine methyltransferase 1)
- EPHA3 (EPH receptor A3)
- FAM149B1 (family with sequence similarity 149 member B1)
- FAM153A (family with sequence similarity 153 member A)
- FERMT2 (FERM domain containing kindlin 2)
- GAS2 (growth arrest specific 2)
- GFAP (glial fibrillary acidic protein)
- GNPDA1 (glucosamine-6-phosphate deaminase 1)
- GOLGA2 (golgin A2)
- GTF2A1 (general transcription factor IIA subunit 1)
- HNRNPH2 (heterogeneous nuclear ribonucleoprotein H2)
- HSD17B11 (hydroxysteroid 17-beta dehydrogenase 11)
- ICAM1 (intercellular adhesion molecule 1)
- IL4R (interleukin 4 receptor)
- INE1 (inactivation escape 1)
- JPT2 (Jupiter microtubule associated homolog 2)
- KIF14 (kinesin family member 14)
- KLHL21 (kelch like family member 21)
- LPGAT1 (lysophosphatidylglycerol acyltransferase 1)
- MTCL1 (microtubule crosslinking factor 1)
- MYO10 (myosin X)
- MYO1F (myosin IF)
- NOS3 (nitric oxide synthase 3)
- NPRL2 (NPR2 like, GATOR1 complex subunit)
- NRAS (NRAS proto-oncogene, GTPase)
- OXCT1 (3-oxoacid CoA-transferase 1)
- PCM1 (pericentriolar material 1)
- PHKG2 (phosphorylase kinase catalytic subunit gamma 2)
- PKLR (pyruvate kinase L/R)
- PLSCR3 (phospholipid scramblase 3)
- PLXNA1 (plexin A1)
- PPAT (phosphoribosyl pyrophosphate amidotransferase)
- PRR15L (proline rich 15 like)
- PSMD10 (proteasome 26S subunit, non-ATPase 10)
- PTK2B (protein tyrosine kinase 2 beta)
- RBM6 (RNA binding motif protein 6)
- REEP4 (receptor accessory protein 4)
- SH3BP5 (SH3 domain binding protein 5)
- SLC25A14 (solute carrier family 25 member 14)
- SMNDC1 (survival motor neuron domain containing 1)
- SOX11 (SRY-box transcription factor 11)
- SPAG7 (sperm associated antigen 7)
- STAT5B (signal transducer and activator of transcription 5B)
- TCERG1 (transcription elongation regulator 1)
- TMCO1 (transmembrane and coiled-coil domains 1)
- WDR26 (WD repeat domain 26)
- ZNF586 (zinc finger protein 586)
